Organism: Homo sapiens
Source: Enrichr library LINCS L1000 Chem Pert
Set type: genes differentially expressed after treatment with a drug or compound
Resource: https://clue.io/

Up-regulated or higher (120):
- PROM1 (prominin 1)
- TSKU (tsukushi, small leucine rich proteoglycan)
- FST (follistatin)
- MICB (MHC class I polypeptide-related sequence B)
- CYP1A1 (cytochrome P450 family 1 subfamily A member 1)
- CCND2 (cyclin D2)
- GSTO1 (glutathione S-transferase omega 1)
- ADD3 (adducin 3)
- TGFA (transforming growth factor alpha)
- NFAT5 (nuclear factor of activated T cells 5)
- FAM171A1 (family with sequence similarity 171 member A1)
- MT1F (metallothionein 1F)
- SERPINF1 (serpin family F member 1)
- MAOA (monoamine oxidase A)
- MAP4K4 (mitogen-activated protein kinase kinase kinase kinase 4)
- TENT5A (terminal nucleotidyltransferase 5A)
- GHR (growth hormone receptor)
- RPS4Y1 (ribosomal protein S4 Y-linked 1)
- FABP1 (fatty acid binding protein 1)
- AKAP12 (A-kinase anchoring protein 12)
- SMARCA1 (SNF2 related chromatin remodeling ATPase 1)
- ASRGL1 (asparaginase and isoaspartyl peptidase 1)
- NT5E (5'-nucleotidase ecto)
- SCRG1 (stimulator of chondrogenesis 1)
- PAMR1 (peptidase domain containing associated with muscle regeneration 1)
- BPGM (bisphosphoglycerate mutase)
- FAM107A (family with sequence similarity 107 member A)
- ALDH5A1 (aldehyde dehydrogenase 5 family member A1)
- GAS6 (growth arrest specific 6)
- CLEC11A (C-type lectin domain containing 11A)
- RETREG1 (reticulophagy regulator 1)
- SLA (Src like adaptor)
- SLC26A2 (solute carrier family 26 member 2)
- TLE2 (TLE family member 2, transcriptional corepressor)
- FAM8A1 (family with sequence similarity 8 member A1)
- BMERB1 (bMERB domain containing 1)
- RAMP1 (receptor activity modifying protein 1)
- APOC2 (apolipoprotein C2)
- TYROBP (transmembrane immune signaling adaptor TYROBP)
- RHOBTB3 (Rho related BTB domain containing 3)
- CST7 (cystatin F)
- MATN2 (matrilin 2)
- ERBB4 (erb-b2 receptor tyrosine kinase 4)
- ARHGEF6 (Rac/Cdc42 guanine nucleotide exchange factor 6)
- ID4 (inhibitor of DNA binding 4)
- MXRA5 (matrix remodeling associated 5)
- ZBTB18 (zinc finger and BTB domain containing 18)
- CBR3 (carbonyl reductase 3)
- HMGA1 (high mobility group AT-hook 1)
- MMP9 (matrix metallopeptidase 9)
- CTSB (cathepsin B)
- LYN (LYN proto-oncogene, Src family tyrosine kinase)
- PLPP3 (phospholipid phosphatase 3)
- SALL1 (spalt like transcription factor 1)
- SFRP1 (secreted frizzled related protein 1)
- F2R (coagulation factor II thrombin receptor)
- STK39 (serine/threonine kinase 39)
- CALR (calreticulin)
- CEBPA (CCAAT enhancer binding protein alpha)
- ENC1 (ectodermal-neural cortex 1)
- VWA5A (von Willebrand factor A domain containing 5A)
- PERP (p53 apoptosis effector related to PMP22)
- SLC1A3 (solute carrier family 1 member 3)
- ANKMY2 (ankyrin repeat and MYND domain containing 2)
- CDH1 (cadherin 1)
- EMP3 (epithelial membrane protein 3 (MAM blood group))
- RHOV (ras homolog family member V)
- CXCL3 (C-X-C motif chemokine ligand 3)
- ATG12 (autophagy related 12)
- IGHD (immunoglobulin heavy constant delta)
- EYA2 (EYA transcriptional coactivator and phosphatase 2)
- IFITM1 (interferon induced transmembrane protein 1)
- ABCA1 (ATP binding cassette subfamily A member 1)
- PDE4A (phosphodiesterase 4A)
- PITPNC1 (phosphatidylinositol transfer protein cytoplasmic 1)
- MT1E (metallothionein 1E)
- SATB2 (SATB homeobox 2)
- FCER1G (Fc epsilon receptor Ig)
- MIR9-1HG (MIR9-1 host gene)
- MAOB (monoamine oxidase B)
- PLOD2 (procollagen-lysine,2-oxoglutarate 5-dioxygenase 2)
- FCGBP (Fc gamma binding protein)
- ATP6V1A (ATPase H+ transporting V1 subunit A)
- TRH (thyrotropin releasing hormone)
- PTGES (prostaglandin E synthase)
- CHODL (chondrolectin)
- LAMC2 (laminin subunit gamma 2)
- OLFM4 (olfactomedin 4)
- DEFB1 (defensin beta 1)
- STC1 (stanniocalcin 1)
- ITM2C (integral membrane protein 2C)
- CXCL8 (C-X-C motif chemokine ligand 8)
- SERPINE2 (serpin family E member 2)
- CAPG (capping actin protein, gelsolin like)
- SAT1 (spermidine/spermine N1-acetyltransferase 1)
- HMGCS2 (3-hydroxy-3-methylglutaryl-CoA synthase 2)
- IGFBP7 (insulin like growth factor binding protein 7)
- DSP (desmoplakin)
- CHI3L1 (chitinase 3 like 1)
- CFD (complement factor D)
- BAG2 (BAG cochaperone 2)
- LCN2 (lipocalin 2)
- CA12 (carbonic anhydrase 12)
- SLC35A3 (solute carrier family 35 member A3)
- MMP12 (matrix metallopeptidase 12)
- CLDN8 (claudin 8)
- CTSV (cathepsin V)
- SOX4 (SRY-box transcription factor 4)
- XAF1 (XIAP associated factor 1)
- MXRA7 (matrix remodeling associated 7)
- GFOD1 (Gfo/Idh/MocA-like oxidoreductase domain containing 1)
- WNT5A (Wnt family member 5A)
- RCAN1 (regulator of calcineurin 1)
- TRAC (T cell receptor alpha constant)
- MPO (myeloperoxidase)
- F8 (coagulation factor VIII)
- ITM2A (integral membrane protein 2A)
- SERPINB2 (serpin family B member 2)
- ANO1 (anoctamin 1)
- COL15A1 (collagen type XV alpha 1 chain)

Down-regulated or lower (115):
INHBB, CLTA, GALNT7, VCAM1, CD164, MSL1, ANXA7, PNP, UBE2I, MYBPC1, HSPA8, G3BP1, FGFR2, CAMK2G, EXT1, COL11A1, MAGEA3, H2AZ1, ST7, ARPP19, TARP, CCDC47, SYNGR2, CDC25B, FCER1A,
CDK4, SEMA3C, CASC3, LAPTM4A, LGALS3BP, TOP2A, CLU, NUCKS1, NPY1R, GAS1, JPT2, NBN, BLMH, LBR, XBP1, ATP8A1, NEFH, CYB561, RAB5IF, PACSIN2, MRPL12, AKT1, AQP3, FABP4, MCTP1,
APEX1, KRT7, SPINT2, RAC1, SMCO4, PLEKHM1, PRKCD, TIMM9, RTN1, CXCL12, RAD51C, PRSS2, ACTB, ARPC1B, ALCAM, MKNK2, PPA1, STUB1, NNMT, EIF2S2, KDELR2, NPY, MAGEA6, YWHAE, PSAP,
FGG, DDX3X, IGL, DHCR24, SLC2A1, NET1, SGCE, ASNS, OSBPL10, FASN, MB, CYB5A, GYG1, SEC24C, CHAC1, CSRP1, ADGRG2, PCP4, PRKAR1A, EEF1D, PSMD3, VPS26A, TTC39A, KRT81, MSMB,
RAD23B, ATP1B1, PRUNE2, ICMT, PBX1, RET, CANT1, SCAND1, SUPV3L1, KPNA2, NARS1, P3H2, ATF4, POLR2I, TXNRD1

Gene set: LJP005 SKBR3 24H-mitoxantrone-3.33
